saquinavir
Homo sapiens, DSigDB

Evidence: expression signature from Connectivity Map microarrays

Down in MCF7 cells (2):
- GINS4 (GINS complex subunit 4)
- ZNF652 (zinc finger protein 652)

Down in PC3 cells (2):
HIRA, RCC1

Up in PC3 cells (3):
- INSIG1 (insulin induced gene 1)
- DNAJB9 (DnaJ heat shock protein family (Hsp40) member B9)
- HERPUD1 (homocysteine inducible ER protein with ubiquitin like domain 1)
